Organism: Homo sapiens
Source: Enrichr library LINCS L1000 CRISPR KO Consensus Sigs
Set type: genes differentially expressed after knockdown, knockout, mutation or overexpression of the named gene
Resource: https://maayanlab.cloud/sigcom-lincs/#/Download

Up-regulated or higher (242):
CSF3R, SERPINE2, SEMA3C, GSAP, CASP10, IL7R, DXO, SLC5A6, PLA2G12A, LTF, YTHDF1, CDC42EP3, SDC1, WFDC2, UAP1, RERE, ITGAE, GGH, EMP3, PLIN1, MS4A3, S100A8, ALG6, LIPT1, SLC3A1,
PTP4A2, BANK1, POLE2, ADIPOQ, PLBD1, CCNE2, SNX10, TMEM131, FZD6, CCL20, CD320, ESYT1, CLEC4A, ZHX2, ASPN, MARCKSL1, GCHFR, S100A9, CST7, NIPSNAP2, CLEC10A, SLC25A15, BPI, AMIGO2, CYP4B1,
POLE, SSX2IP, TAGLN, TMEM106C, MYBL1, ADIRF, CAMP, AZGP1, CSF2RB, TBC1D9, XK, AKR1C3, SFRP4, HBD, GZMB, AGPAT5, MET, MGAM, TCN1, ABHD10, PLA2G4A, RSBN1, FKBP4, TMEM158, CYFIP2,
ALOX5, CDC7, NETO2, DCK, DTL, PLAC8, ARNT2, OXCT1, NACC2, RFC5, KYAT3, HYOU1, HLA-DOB, MANSC1, RPL10, ALDH2, KLRB1, CEACAM8, TSPAN13, CXCL14, RPA3, XCL1, CSGALNACT1, GBE1, RAD51AP1,
DEFA4, MYB, TOB1, IFRD2, NPTX2, RETN, MTMR1, FOXM1, IDO1, TNFAIP8, NFE2, CD38, APMAP, EIF2AK1, COMP, GREM1, LYZ, ZBTB18, NSL1, STEAP3, ELOVL5, MAD2L1, TNFRSF25, CYP1B1, OLFM4,
TST, GCA, PDGFC, PPP3CB, FBLN1, PLN, ALB, VCAM1, CXCL9, HEBP1, SLC37A4, CPB1, ANXA3, MDFIC, ALCAM, CPA3, USP21, COQ2, TMEM123, POMZP3, AQP9, ST6GAL1, TFR2, DCXR, ERAP1,
HLA-DPB1, NNMT, SLC6A8, LYRM1, AFG2B, CFB, SLC2A4RG, G0S2, SUPV3L1, GTF3A, FECH, TGFBI, LCN2, MOK, FCER1A, ZSCAN16, PRDX2, RASGRP1, CLC, CMPK1, NUSAP1, MNDA, CADPS2, CD48, HK2,
S100A12, TMEM45A, NMU, FCN1, MICU2, MMP7, GYG1, VTCN1, ZFP36L1, PMEPA1, F5, CYBB, FLOT2, TRIB2, FCGR2B, ACSM3, ATP6V0E2, SLC25A13, CCR2, MINPP1, PPP1R1A, GUSB, UBL4A, ZNF395, CENPU,
PRG2, PSRC1, DGKD, LTB, PPOX, VBP1, ID1, GMPR, CRISP3, CXCL11, SLCO4A1, KAT2B, CKAP2, TPSAB1, JCHAIN, FCGR2C, COXFA4, LSM5, USP1, CAV2, HLA-DQA1, FIS1, TXNDC9, TPSB2, AKR7A2,
CHI3L1, FGFR2, NKG7, LDLRAD4, DNAJA3, RNF43, RTN1, IL18RAP, TMEM14B, WTAP, ZNF217, LCMT2, ZCCHC24, OIP5, GZMK, GTPBP8, SERPINA1

Down-regulated or lower (245):
ABAT, ABCA6, ABCG1, ABCG2, ADA, ADAMTS1, ADAMTS5, AHCYL2, AHNAK, AKAP12, AKAP8L, ANGPT1, ANGPT2, AQP3, AQP4, ASCL1, ATF3, ATF4, ATP6V1C1, B4GALT6, BAALC, BAG3, BAMBI, BMP2, BTG1,
CALB1, CALCOCO2, CAMK2N1, CCDC86, CD59, CD99, CDH1, CDKN1A, CFAP20, CHGB, CHI3L2, CHL1, CHRNA3, CLCA4, CLDN7, CLDN8, CLTB, COBL, COG7, COLEC12, CPM, CREB3L1, CRIP1, CRK, CST1,
CSTB, CTNNA1, CTNNB1, CXADR, CXCL13, CXCL2, CXCL3, CYP26B1, DAAM1, DAPK1, DDX3Y, DHRS2, DKK1, DLK1, DNAJA1, DSP, DST, DUSP10, DUSP5, ECM1, EDNRB, EFNA1, EGR1, ELL2, EMP1,
ENPP2, ERAP2, ETS1, ETS2, EXOC5, EZR, FABP7, FAM107A, FASTKD5, FCGBP, FLNB, FMO1, FN1, FOSL1, FRMD4B, GADD45A, GAPDH, GJA1, GLRX, GNA13, GPX3, GSK3B, HEY1, HMGCS1, HOMER1,
HOPX, HSPA1A, HSPA8, HSPB1, HSPB8, IFI27, IFI44L, IFIT1, IGF2BP3, IL17RB, IL33R, IL6R, IL6ST, INAVA, IRF1, IRF6, ISG15, ISG20, ITM2C, JAM3, JUNB, KLF4, KLF6, KLF9, KLHL24,
KLK10, KLK11, KLK13, KRT19, KRT7, LAMB1, LAMP3, LDB2, LIMA1, LPXN, LRP4, LYPD3, MAFF, MAL, MALL, MAP7, MAST4, MBOAT7, MCL1, MEIS1, MMP19, MPDZ, MTUS1, MVP, MX1,
MYBPC1, NCALD, NCOA3, NDRG1, NEBL, NFIL3, NPIPB3, NPR3, NRCAM, OLFML2A, P4HA2, PALLD, PAPSS2, PARD3, PBX3, PDZD2, PEG3, PELI1, PHLDA1, PIEZO2, PITX1, PKP1, PLPP3, PLPPR4, PMAIP1,
PODXL, POSTN, PPP1R15A, PRDX1, PRNP, RAB11FIP1, RAB1A, RAB25, RAB3GAP2, RAMP1, RBMS1, RDX, RFTN1, RGS17, RGS5, RHCG, RHOBTB3, RPS4Y1, RRAS, RTN2, S100A14, S100A7, SASH1, SASH3, SAT1,
SCEL, SCG2, SCNN1B, SELENOP, SERPINB2, SLC1A1, SLC2A5, SLC35G2, SLC39A4, SOBP, SOWAHC, SPARCL1, SPATS2L, SPINK2, SPRED2, SPRR3, STC1, SYT17, TCTA, TENT5A, TFPI, TICAM1, TMEM100, TMEM176B, TNFAIP2,
TNFAIP3, TNFRSF21, TNFSF10, TNFSF4, TNNT1, TNS3, TRAP1, TTN, TUBB2A, TUBB2B, TYRP1, UBR5, UQCRC2, USP18, WASL, WEE1, ZBED2, ZC3HAV1, ZKSCAN1, ZNF83

Set: STK39
